Set: dexibuprofen-5311
Species: Homo sapiens
Database: Harmonizome dataset CMAP Signatures of Differentially Expressed Genes for Small Molecules
Set type: small molecule perturbation
Association: gene-small molecule associations by differential expression of gene following small molecule perturbation
Measurement: gene expression by microarray

Increased expression (98):
UTP14A, LRP5L, BLTP3B, APPBP2, HSD17B14, CCDC85C, PDE4DIP, ZFP36L2, TRIM66, ITGA3, HLCS, FCHO1, SLC23A2, ETAA1, ATXN2L, LOC647070, WDR25, TSPAN31, RPL10, PIK3R3, SFI1, CD44, VAMP2, CES3, HSF1,
IDH2, RPS4Y1, ARHGAP4, ZNF639, PLA2G4C, EML3, MICAL2, GIT1, RASAL1, SCN1B, MFGE8, LSM4, TNFAIP1, TAFAZZIN, EWSR1, ERN2, RGS14, PPIL2, KLHL24, SAPCD1, FAM149B1, BCL9, CTNS, SPTLC2, MZF1,
RAC3, P2RY1, GREB1, CLIP4, CASP1, RPH3AL, MRPL41, OR7E156P, KYAT1, ZNF286A, FBXL6, SRGAP3, SEMA3F, HNMT, NFKBIB, SPAG8, RPL7, KDM4C, BLNK, AAGAB, CRY2, SIRT3, WDR19, ATP9A, GUK1,
NTRK2, SUZ12P1, MTOR, PAOX, TAOK1, PLPPR2, PPM1F, F3, FKBP8, RNF126P1, H4C4, LAMP1, LYRM9, LSS, TAT, EIF2AK1, MAP3K9, SLC7A1, MXD3, SRSF1, DHX34, HERC4, VPS53

Decreased expression (98):
CEBPA, DCAF17, POLR2J2, YJU2, GCHFR, CLPB, TIMP2, OCEL1, TOLLIP, NUDT13, IMPACT, IRF9, SRBD1, P4HA1, TTC17, TRABD, ARMC7, HMGB3P1, MBTPS2, ARID3A, UGGT1, SNX6, EFHD1, TRIP10, MRNIP,
CDK11A, VPS33A, SLC46A3, EDC3, FBXL4, RSAD1, ZNF250, LARS1, CMTR1, TBC1D16, ELOVL4, CCDC186, KIF18B, SSBP3, EVPL, COMMD9, SLC27A6, MED22, HOOK1, MB, CWC25, B4GALT2, MRM3, FAM86B1, RAB8B,
EYA2, LOC730101, WLS, TESK1, CCNT1, RFTN1, EHHADH, DAPP1, GPR137B, SNIP1, PIK3CA, ALDH1A3, LOC100287590, GMEB1, TMEM184C, OPN3, GAR1, FA2H, ATP7B, OBI1, RRAGA, KRI1, USP18, MXRA7, ABCC4,
FOXC1, BATF, RAB23, NUDT6, ZBED1, VPS37B, SND1-IT1, DDX31, KIAA0894, NUP42, TESK2, GMCL1, DNMBP, APOD, TRMT13, TEDC2, MTCL1, TCFL5, BIN3, BCORL1, CCNL2, PADI2, IFI6
